Set: Telmesteine
Species: Homo sapiens
Database: Enrichr library LINCS L1000 Chem Pert Consensus Sigs
Set type: genes differentially expressed after treatment with a drug or compound
Resource: https://maayanlab.cloud/sigcom-lincs/#/Download

Up-regulated or higher (247):
ACAT1, ACAT2, ACTN1, ADM, AEBP1, AFP, AHSG, AK1, AK4, AKAP13, ALB, ALDH3A1, APOA1, APOA2, APOB, APOC3, APOH, ASRGL1, ATAD2, AURKB, B4GALT1, BAD, BCLAF1, BLNK, C1RL,
C2CD5, C3, CA12, CALD1, CASP10, CD14, CD200, CDK1, CDS1, CFH, CHIC2, CKAP4, CLCA2, CLEC11A, CLEC2B, COL10A1, COQ8A, CPS1, CSDE1, CTDSPL, CTNNAL1, CTNND1, CTSS, CX3CR1, CXCL9,
CYP2E1, DACT1, DAPK1, DCN, DEPP1, DEPTOR, DHCR7, DHFR, DHTKD1, DICER1, DIO1, DMD, DOCK4, DPYD, ECM2, ECPAS, EDEM3, EFNA1, EMILIN1, ENO2, EPCAM, ERAP2, ESRP1, EXT1, FAM120A,
FAP, FBLN5, FGB, FGG, FKBP14, FLNA, FLNB, FOXM1, FPGS, FST, FZD6, GABRP, GAL, GALNT3, GAS1, GBP2, GLIPR1, GNA11, GNAI1, GNPTAB, GOLGA8H, GPM6B, GSTA1, HHEX, HIRA,
HLA-DQA1, HLF, HP, HS3ST1, IFI16, IFRD2, IGFBP1, IKZF1, IL1B, IL6ST, INAVA, INHBA, INPP5A, IQGAP2, ISLR, ITGA6, ITIH2, ITPR1, KCTD12, KIF14, KRT7, KYNU, LAMB1, LCP1, LCP2,
LEF1, LMNB2, LMO2, LOX, LPAR6, LRIG1, LRRC15, LSM7, LTF, MAOA, MB, MBD2, MBP, MCM2, MECOM, MEF2C, MEIS2, MFAP5, MLXIP, MMP1, MMP11, MMP14, MRPL12, MRPS2, MS4A6A,
MSRB1, MTDH, MYBL2, MYH10, MZB1, NELFB, NELL2, NFATC4, NHERF1, NID1, NID2, NR1D2, NRP1, NVL, NXN, ORM1, OXA1L, PAEP, PAFAH1B1, PAK1, PALLD, PAWR, PBX1, PBX3, PCYOX1,
PDGFRA, PEA15, PEG3, PIK3R1, PIK3R3, PLAC8, PLLP, PLOD2, PLPP2, PLXNC1, PODXL, POU2AF1, PRKCH, PRPF8, PSCA, PSIP1, PTPRZ1, RAB3B, RFC2, RFC5, RFTN1, RGS10, RNF130, RNH1, RPS4Y1,
RSL1D1, RTN3, RUNX1T1, SCARB1, SCGB2A1, SDC1, SDF2L1, SEC16A, SEC24D, SHMT1, SHTN1, SLC47A1, SLC6A8, SNX7, SORBS2, SQLE, SRP72, SRPX, ST3GAL6, STUB1, TAGLN, TARBP1, TCF4, TF, TFAM,
TFAP2C, TFF1, THBS2, TK1, TKT, TMEM255A, TOP2A, TRPM4, TTR, TWF2, UBE2S, UBP1, UNG, USP13, USP7, VCAN, VCP, VLDLR, WASHC4, WNT5A, YBX3, ZFP36L2

Down-regulated or lower (246):
ABCC3 ACAA2 ACOT9 ACYP2 ADGRG2 ADIRF ADO AGRN AKR1C3 AKR7A2 ALDH5A1 ALOX15B AMIGO2 ANPEP ANXA1 ANXA4 AOC1 APOLD1 AQP1 AQP3 AREG ARL4A ATP5PD ATP6V1D BANK1
BCAM BCL3 BDH2 BEX1 BIRC3 BRD8 CAPG CARMIL1 CAST CCL18 CD36 CD96 CDH17 CDH2 CDH6 CEACAM1 CEACAM5 CEACAM6 CFB CFD CHMP2A CHMP4A CHN2 CLCA1 CLCN3
CLEC3B CLU COL2A1 COL9A3 COX7A2 COX7C COXFA4 CPA3 CPT1A CRABP2 CREM CRISP3 CRYAB CXCL1 CXCL13 CXCL14 CXCL2 CXCL3 CXCL6 CXCL8 CYP26B1 CYTL1 DACH1 DDAH2 DEFA5
DEFA6 DKK1 DMBT1 DNAJA3 DNAJC6 EGF EGR2 EPHB2 EREG EZR FAM13B FAXDC2 FBN2 FGFR1 FKBP9 FOSB FOXF1 FSTL1 GABARAPL2 GDF15 GGH GMPR GOLT1B GPER1 GPR183
HOPX HPCAL1 HPGD HSBP1 HSPA8 HSPB8 IFI27 IFI6 IFITM1 IFITM2 IL17RB IL33R IL6 ISG15 ISYNA1 ITGAV ITGB1BP1 KCNJ2 KRT18 KRT23 LGALS1 LGALS3 LGALS3BP LIF LPAR1
LPCAT1 LPL LSM5 LTBP1 LXN LYRM4 MAB21L1 MAPK13 MATN2 MEOX1 MMP19 MNAT1 MT1E MT1F MT1G MT1H MT1HL1 MT1M MT1X MT2A MXI1 MXRA7 MYL12B NBR1 NEBL
NEFH NELL1 NETO2 NGRN NMI NPTX1 NPY1R NR4A3 NTRK2 OAS1 OLFM4 PCCA PCK1 PCOLCE2 PDE4D PDGFA PDGFD PENK PFKFB3 PHLDA1 PI3 PIK3C2B PKM PLBD1 PLIN2
PPARG PPBP PRDX2 PTGDS PTX3 RALB RASSF2 RCN1 REEP5 RELB RGS2 RNASE1 RND3 RNF5 RPL39L RPS27L S100A10 S100A11 S100A4 SAT1 SDC4 SELENOP SERPINI1 SFN SIRT3
SLC12A2 SLC12A7 SLC16A4 SLC26A3 SLC27A2 SLC30A1 SLC35G2 SLC75A1 SLCO3A1 SLCO4A1 SMAD6 SMOX SNAP25 SOX9 SPARCL1 SPRR2B SPRR3 SPRY2 SRGN STC2 STK10 SUPV3L1 SYT1 TAC1 TBX3
TCF7 TFF3 TGIF1 TIMP1 TLR4 TMEM100 TMEM59 TNFAIP6 TPBG TRAF5 TRIM8 TSC22D1 TSPAN3 TSPYL5 TTC39A TUBB2A UBB USP12 WIF1 ZIC1 ZNF586
